Organism: Homo sapiens
Source: DSigDB
Evidence: expression signature from Connectivity Map microarrays

Down in HL60 cells (14):
- MCL1 (MCL1 apoptosis regulator, BCL2 family member)
- LMAN1 (lectin, mannose binding 1)
- CLIC4 (CLIC family member 4)
- MIR612 (microRNA 612)
- ADAM10 (ADAM metallopeptidase domain 10)
- NEAT1 (nuclear paraspeckle assembly transcript 1)
- CD46 (CD46 molecule)
- EXOC5 (exocyst complex component 5)
- CCNE2 (cyclin E2)
- NXT2 (nuclear transport factor 2 like export factor 2)
- DDX3X (DEAD-box helicase 3 X-linked)
- UBA6 (ubiquitin like modifier activating enzyme 6)
- TAB2 (TGF-beta activated kinase 1 (MAP3K7) binding protein 2)
- FLI1 (Fli-1 proto-oncogene, ETS transcription factor)

Down in PC3 cells (4):
- DHRS7 (dehydrogenase/reductase 7)
- GRSF1 (G-rich RNA sequence binding factor 1)
- RAB2A (RAB2A, member RAS oncogene family)
- RHEB (Ras homolog, mTORC1 binding)

Compound: calcium pantothenate
